# ALDH7A1

Organism: Homo sapiens
Source: CM4AI KOLF21J CRISPRi Gene Perturbation Atlas, Harmonizome

Up-regulated genes (266):
GHRHR STRIP1 PNMA6F ZNF551 NDRG1 CELA2B CCHCR1 MAP3K7CL FAM209B GBA2 TAS2R13 P2RY2 IDO2 C5orf46 ZAR1L CPED1 CSNK1A1 TMEM150C SIDT1 KCNV1 HAMP CENPQ NCF1 SNX31 KHDC3L
EFHC1 H3C14 PTGER3 OAS3 IGSF22 WNT8B KLHL33 CX3CL1 CAPN3 UPK3BL2 HLX SEC14L3 CACNA2D4 PLA2G2A MMP3 CAPN8 WFDC6 AIFM3 ACTA1 ASMT GBX1 SHISA8 GNA11 MSX2 ANKRD30B
COXFA4L2 CRHBP CLDN9 CCN6 CHST5 C20orf203 INSL6 CYBB MBNL3 CYP2F1 SLC22A7 YAP1 OGDHL GCKR UTS2B AP1G2 TRANK1 PADI6 MMP19 OTOP2 SPAG6 TIGIT CTNNAL1 ZNF609 LPIN1
KIF19 RFC2 PABIR3 DBH TAFA3 PCDHB1 PKN1 IRX4 SPDYE6 CLDN14 CTXND1 ELFN2 TTC16 LRCH2 P2RX7 CEACAM16 TMIGD1 IL18R1 EN1 LIN7C AGAP2 NPPC TOR3A KLLN RNF175
MCCD1 DCLRE1B SCLY SLC4A1 LGMN RB1CC1 PNPT1 ADAM20 PSCA FUT3 TP63 ST8SIA3 CFAP65 KIAA0930 IK MT1F INHBC CCDC194 CLPTM1L CA6 CEBPB SCN1A RAD21L1 TXNDC8 HAS1
EFNA1 ZNF549 CLEC4G C1QTNF9B LRRC47 PTH2R OR52N2 ANKRD2 ZC3H3 PAGE4 NEB PLCL1 TM4SF1 NUGGC MYF5 KDM2B VAX2 CETP CCR10 DEFB134 ITGA11 UBE2QL1 WFDC1 TMEM236 ARR3
CFAP210 COX6A2 CRYGD ASPA TDG CFH KAT2B LURAP1L RNF121 TIPE1 HELT SPMIP10 HTR3C PDSS1 UBE2V2 GOLGA6C TSHB CCDC192 LPO LUZP1 IQCF3 TMEM212 HEPACAM2 SOBP NLRP10
APOBEC4 CD2BP2 ADAM22 SCMH1 OR2A5 TMEM52B SPDYE17 MCPH1 RASSF10 MMP20 P2RY11 XPO6 SLC9B2 C19orf67 FBXO39 RPL7L1 SCN10A HES2 IL23R S100A7 CBFA2T2 ZAR1 ADCY4 F2RL2 ARHGDIB
CCR9 SPRYD4 GLYATL3 UFSP1 S100A5 KRTAP13-4 MSMP LILRB3 CASQ1 RBM24 LOC124904542 IL40 LRRC19 PRR35 CLPSL1 CFAP43 GALR2 DNAAF19 PRSS38 NPIPB8 GATAD2B TYR ARPP21 LCT HPX
STX16 BTNL2 TBX15 ST6GALNAC1 RNASEL DUSP13B PNMA3 PCYT1A DUSP29 CDH10 HORMAD1 CD3D SMIM11 CHRNB2 TNFRSF18 FNDC7 APOBEC3H MATCAP2 NRGN MAJIN CMTM5 SLC35E2B PROX2 OR51A4 GZMM
PGR DYRK1A TGM6 CD22 ANXA8 NKIRAS2 PMFBP1 C22orf31 PATL2 FCER1G RP1 TEX29 SYCE3 ADH7 GATA2 HBA2
